mexiletine-4338
Homo sapiens, Harmonizome dataset CMAP Signatures of Differentially Expressed Genes for Small Molecules

Set type: small molecule perturbation
Association: gene-small molecule associations by differential expression of gene following small molecule perturbation
Measurement: gene expression by microarray

Increased expression (98):
ALB, NT5M, FOXF2, MTA2, PYY, MAGEA8, AQP3, RFPL2, PIK3R1, NFASC, SCLY, CSF2RB, SNCAIP, GPR19, SCUBE3, ANGPTL4, MCM3AP, CLEC4E, LRCH4, LAT2, GUCA2A, CA14, SOX21, FUT6, NPTX2,
AKAP13, ITGAM, KRT2, UBE2I, SLC1A6, CTDSPL, PKNOX2, BMPR1B, AADAC, CR1, PPP4R4, IL36G, IHH, TGM3, PTGDS, APBA1, SERPINA5, CTNS, KIR2DL5A, RAPGEF5, SIRT4, MMP25, RAD52, RAB6B, ALK,
NTRK2, LRRC75B, SLC12A4, VPS50, REEP2, KIF25, RANBP1, IPCEF1, SULT4A1, NR0B1, PLAC4, OR10H1, RNF122, CHRNB1, RND1, CDC14A, DGCR8, NDUFAF5, CLPS, RET, PLCB1, OR10J1, PDHA2, OR3A3, CRYBG2,
GP6, ERP44, BAZ2A, CD34, PLA2G2A, PASK, TAS2R4, CD22, CST4, TSC22D2, ALDH3B1, HFE, SPP1, NECAB2, IQSEC2, GH1, B4GALT1, CNTNAP2, CLDN17, TRIM14, AMPD1, PRKCE, CYP2C9

Decreased expression (99):
ABHD18 ACTC1 ADAT1 AHDC1 ALG12 ALOX12P2 ARHGEF16 ATAT1 ATP8B1 C1orf54 C1S C3 CAMTA2 CASKIN2 CCDC186 CDH3 CDT1 CFAP69 CLBA1 CPEB1 CREB5 CRY2 CXCL3 CYP7B1 DBF4B
DEAF1 DLL3 DOK5 EEIG1 EPHA7 ERCC4 FAM53C FGF23 FURIN GABRA2 GLB1L GUCY1B2 H2AC14 HAUS6 HOMER2 HSPA1L HYAL3 IPO8 KCTD17 KDM4D LHPP LRFN4 LRRC37A3 LSM14B MAP4K2
MED15 MFGE8 MID1IP1 MUC3B NABP1 NID2 NKX3-2 NME5 NRGN NUP62CL OSMR PENK PIN1P1 PLEKHF1 POLL POMT2 PTK6 R3HCC1L RAB5B SCIN SETD1A SH3GLB2 SH3TC1 SLC4A3 SLC6A20
SOD3 SPTLC3 STAB2 STON1 STRA6 STRN4 TEP1 TIMM10B TINAGL1 TLN1 TMEM209 TNFSF12 TPCN1 TTN UNKL USP20 WDR25 XRCC3 ZNF219 ZNF492 ZNF652 ZNF711 ZNF76 ZNF768
